Organism: Rattus norvegicus
Source: Enrichr library TG GATES 2020
Set type: genes differentially expressed in rat or human cells and tissues after a compound
Resource: https://toxico.nibiohn.go.jp/english/

Genes (535):
Aass, Abcb1a, Abcc2, Abhd13, Abhd5, Abtb3, Acaca, Acat2, Aco2, Acsl3, Acsm5, Actn1, Adh4, Adipor2, Aif1, Akap5, Akap8l, Aldh1a1, Ampd2, Ankrd33b, Ap1s2, Ap3s1, Apobec1, Aqp8, Por,
Arhgap26, Arhgap42, Arhgap6, Arsa, Asl, Asph, Atad3a, Tat, Atp1b1, Atp23, Atp2b2, Atpaf1, Avl9, Azin1, Bank1, Bbc3, Bcl3, Bcl6b, Bhlhe40, Bmf, C1h11orf24, C2h4orf46, C4h2orf68, Carhsp1, Cars1,
Cast, Ccl6, Ccnd1, Ccnd2, Cd5l, Cdc37l1, Cdkl4, Cdkn1a, Cggbp1, Cgn, Cgnl1, Chchd7, Chka, Chmp1b, Chn2, Chpt1, Ciao3, Cldn25, Clic2, Clic4, Cmip, Cnn3, Cnot6l, Cobl, Coq10b,
Coq8a, Cotl1, Cpt1a, Cpt2, Crebrf, Cryl1, Ctdspl2, Ctps1, Cxxc5, Cyfip2, Cyp1a1, Cyp1a2, Cyp26b1, Cyp3a9, Cyp7a1, Dcaf13, Ddx17, Ddx21, Depdc7, Dhcr7, Dhrs3, Dipk1c, Dipk2a, Dnajc12, Dnajc30,
Dnm1l, Dph5, Dpysl2, Dram2, Drgx, Dusp6, Edc3, Edem1, Efna1, Egr1, Eif2ak3, Eif2b3, Eif4ebp3, Eif5b, Elapor1, Elf1, Elmo3, Epm2aip1, Erg28, Esrra, Etfrf1, Ethe1, Fabp12, Fabp7, Fads2,
Fam149a, Fam216a, Fam89a, Faxdc2, Fbxo15, Fbxo5, Fchsd2, Fdft1, Fdps, Fdx2, Fermt2, Fgfr2, Fitm2, Fkbp5, Fkbpl, Flad1, Flii, Fmo1, Fmo2, Fmo3, Fmo4, Fndc3a, Fnip2, Foxa1, Foxo1,
Foxred1, Frat2, Fzr1, Gas6, Gbp2, Gch1, Gck, Gclc, Gclm, Gkap1, Gls, Glyat, Gmps, Gne, Golim4, Got1, Gpam, Gpcpd1, Gprc5c, Gpt2, Gstp3, Gstt2, Gtpbp3, Gucd1, Gucy1b2,
Gys2, Hacd3, Hacl1, Hamp, Hccs, Hdc, Hdgf, Hdhd2, Hdhd3, Heca, Hes6, Higd1a, Hmgcs1, Hnrnpdl, Hnrnpm, Hpgds, Hsd17b2, Hspa1a, Ibtk, Ica1, Id2, Idh3a, Idh3g, Idi1, Ifit2,
Ift25, Iftap, Igfals, Igtp, Il1a, Il33, Inhba, Insig2, Iqgap1, Irak1bp1, Irak3, Irf1, Irf2, Irf6, IRGM1, Itpr1, Jun, Junb, Kank2, Kbtbd4, Kdm3a, Kgd4, Khdrbs3, Kif21a, Kifc2,
Klc4, Klf12, Klf2, Klf6, Klhl25, L3hypdh, Large1, Lasp1, Lcp1, Lgals8, Lgals9, Lgalsl, Lims2, Lin7a, LOC100910973, LOC100911914, LOC102546432, LOC102546572, LOC102549726, LOC102555400, Lrpprc, Lrrc42, Lrrfip1, Lsr, Ltv1,
Lurap1l, Ly86, Lyrm9, Magi3, Map2k6, Marcks, Mbnl2, Mcm10, Mdfic, Mdh1, Mdm2, Mest, MFAP1B, Mfsd2a, Mia3, Micu2, Mid1ip1, Miga2, Mkln1, Mmachc, Mrpl47, Mrps2, Mrps31, Mrs2, Msh3,
Msmo1, Mta1, Mtap, Mtmr7, Mturn, MUP8, Mvd, Dtnb, Myo18a, Myo1b, Naga, Nat8, Nat8f4, Ndst1, Ndufaf4, Necap1, Nectin2, Nedd9, Net1, Nfat5, Nfe2, Nfib, Nifk, Nnmt, Noc2l,
Nol12, Nr0b2, Nr1d2, Nr1i2, Nrip1, Nsdhl, Nt5e, Ntng1, Obp3, Odf2l, Omd, Osbpl11, Osgin1, Otub2, Otud6b, Pabpc1l2a, Pard3, Parp14, Paxbp1, Pcsk9, Pdcd4, Pdhb, Pdlim2, Pelo, Pex11a,
Pfkfb1, Phf20, Phtf2, Pkn1, Pla2g12a, Pla2g4a, Plcxd2, Plekhf1, Plin2, Plin5, Plxna2, Pmm1, Pnisr, Pnn, Pno1, Polg2, Polrmt, Ppargc1b, Ppcs, Ppfibp2, Ppif, Ppil4, Ppl, Ppm1a, Ppm1l,
Ppp2r2b, Pptc7, Prelid2, Prelid3b, Prkar2a, Prkcb, Prkch, Prodh1, Prps2, Prxl2c, Psat1, Psd3, Psip1, Pspc1, Psph, Pstk, Ptdss2, Ptger3, Ptgis, Ptgs1, Ptprc, Ptprf, Pum2, Pxylp1, Qrsl1,
Rab30, Rabep1, Rac2, Raf1, Ralgps2, Raph1, Rarres1, Rasgef1b, Rb1, Rbm33, Rcan2, Rcbtb1, Rcbtb2, Rdh10, Rdh14, Rdx, Reps2, Resp18, Retreg1, Rexo4, Rgs3, Rgs5, Rhof, Rnf11l2, Rnf138,
Rnf141, Rnf39, Rnmt, Rrp12, Rsad2, Rtl6, Rtp4, Rufy3, S100a8, Sash1, Scly, Scrn3, Sds, Sema6a, Sephs2, Serpinb9, Setd5, Sfmbt1, Sgms1, Sgpl1, Sh3bgrl3, Sh3gl3, Shank2, Shld2, Simc1,
Slc12a3, Slc13a4, Slc13a5, Slc16a10, Slc16a6, Slc17a2, Slc19a2, Slc1a4, Slc22a5, Slc25a15, Slc25a32, Slc26a8, Slc29a1, Slc35e3, Slc41a3, Slc46a3, Slc49a4, Slc6a9, Slc7a7, Snx11, Socs2, Sowahb, Spg21, Spidr, Spink1,
Spon2, Srsf1, Ssbp3, St3gal6, Stac3, Stard4, Stat3, Stbd1, Stk10, Stk4, Taf11l1, Tars1, Tbc1d7, Tbcel, Tceal1, Tcf7l2, TCPM1, Tdo2, Tent2, Tex30, Tfcp2, Thoc5, Timm17a, Timm21, Timm8a1,
Timm9, Tmcc3, Tmem161b, Tmem248, Tmem38b, Tmem67, Tnfaip8l1, Tom1l2, Tomm20, Tomm5, Tor3a, Tp53i13, Trio, Trub1, Tsc22d3, Tspyl4, Tst, Tstd3, Ttc39b, Tuba4a, Tubb2a, Tut4, Twnk, Txnrd1, Tyw1,
Ubac1, Ube2b, Ube2g2, Ube2h, Ube2k, Ubtd2, Ugdh, Ugp2, Upf2, Uqcc1, Uqcc4, Uros, Usp3, Vasp, Vav2, Veph1, Vezf1, Vipas39, Wasf1, Wasl, Wsb1, Wwc1, Xbp1, Xylb, Zbtb44,
Zbtb48, Zc3h11a, Zfp420, Zfp467, Zfp612, Zfp770, Zfp958l1, Zfpm1, Zfyve1, Znrf2

Gene set: 6hr isoniazid
